Organism: Homo sapiens
Source: Harmonizome dataset LINCS L1000 CMAP CRISPR Knockout Consensus Signatures
Set type: gene perturbation
Association: gene-gene associations by differential expression of gene A following perturbation of gene B
Measurement: gene expression by L1000 assay

Increased expression (250):
SRC, AKR1B10, LGALS13, DMTF1, CASP10, ALDH1A3, EIF5A, OLFM4, CXCL8, SMARCA1, MPO, DHRS3, ATP9A, SORL1, LCN2, NR2F1, PRKCA, ANO1, DHRS2, DNMT3A, ATP10B, PTGS2, GBP2, CLTB, SLPI,
C7, ARID4A, IKBKE, RARRES1, WDR7, CDC20, MTUS1, COL4A6, TMEM100, COG7, PTGIS, TCEAL2, MGP, COL1A2, SMC1A, LGALS3BP, BCL7B, PLLP, ITM2C, TMC5, XIC, DUOX2, SUSD4, NCAPD2, CFI,
GATA6, GCNT3, GABRE, MYO5C, ASS1, BUD23, ELANE, MT2A, LYPD1, SIRT3, MSX1, TSPAN8, COLEC12, LRP4, AK4, CDKN2C, BTG3, GMDS, SULT1A1, KLHL23, VTCN1, ANXA10, AURKB, ACD, UBE2E3,
FCGBP, TPM2, ABCC3, LAMB3, MDK, FOXF1, PELI2, HIP1, NSG1, SERPINB5, MYBL2, AKAP12, RNF128, RPS26, NLRP2, GNAS, AMIGO2, AOPEP, DCHS1, PBX1, PEG3, SNCAIP, CX3CL1, PGD, HMGB1,
MYRF, BMERB1, SYNM, PDE3B, FGFBP1, CXCL5, TFF2, MAL, FEZ1, TMEFF1, SNHG14, CYP3A5, PRKD1, MT1H, ALDH1A2, NCAM1, ATP1A2, FERMT1, FN1, SMCO4, LYZ, GRK5, FXYD5, GUSBP3, ERAP2,
ANP32B, CAMK2N1, DZIP1, MYH10, PNMA8A, GSTM3, HNRNPL, IL1R1, RNASET2, MMP10, SELE, MPDZ, ACTA2, TRIM16, ACTG2, STAT3, COL6A3, F2R, FOXF2, PKNOX2, ITGA10, LIG1, RPN2, EIF4H, MYH11,
TMBIM1, METRN, ZNF232, KLK10, SRPX2, CCK, AKR1C2, GPA33, ADD3, ZNF532, JPT1, GPC3, FUT8, NR0B1, SCNN1A, MKI67, MEIS2, DONSON, SOBP, ASCL1, TRAF4, DKK1, ZDHHC6, ST6GAL1, TMPRSS4,
SET, CDH2, CDH3, PSAT1, TNFSF10, RNASEH2A, GTF2IRD1, STON1, LAMA4, IFT52, FKBP14, MEG3, ZNF207, CAPZB, GET1, TFDP1, PHACTR4, TUBB2A, CALD1, EMP2, VILL, BLTP2, NQO1, HSP90AA1, SLC16A2,
FRMD4B, MT1HL1, BHLHE41, MMP7, SUSD5, ISYNA1, CD200, MXI1, NYNRIN, HOXC6, EPS8L3, IL10RB, FXYD6, TM4SF1, MUC4, MAP1B, GPI, PGAP1, AKR1C3, FGFR1, CDCA4, MUC5AC, PTCH1, CEACAM5, ALPP,
CLDN18, PI3, PPBP, CDCA3, BRINP3, ODAM, CARHSP1, BMP6, IFRD2, PEX12, S100A2, PKD1P1, ADORA2B, RUVBL1, CSPG5, STEAP1, IGSF3, RNF144A, BTNL8, RBM34, CSTB, OGN, MBD2, ASF1B, SPINK1

Decreased expression (247):
MAP7, AZGP1, CXCL14, ACSL1, ATP6V1D, TPSAB1, AQP3, NNMT, BASP1, TACSTD2, RND3, SERPINI1, SCGB1D2, TCTA, PERP, CA2, GPNMB, CCL19, TLK2, HTATIP2, CD36, MTCL1, IFI27, GRIA2, CA12,
TFF3, SGK1, RPS4Y1, CEP15, TNNT1, SLC38A1, CHI3L1, JCHAIN, WASHC4, FGF13, TMEM158, RUBCNL, TM9SF3, QPCT, PTK2B, DAB2, PTER, CRYAB, GAPDH, CCN3, TMEM176B, DSP, SCGB2A2, PLPP3, TLE1,
PMP22, CXCL9, SH3BGRL, RRS1, CPB1, KRT23, TNC, APOD, SERPINE2, TUFT1, GREM1, STK26, MB, CLEC3B, SCGB2A1, EFNB2, TPD52L1, SDC2, EXPH5, ENPP2, GALNT7, ADIRF, TNFAIP6, LEF1, TPST2,
NPY1R, PIK3CA, HMGCS2, PHLDA2, RNASE6, MARCHF3, MYB, NFATC3, RTN2, DYNLL1, GADD45A, ECHDC3, SOD2, CFB, SLC25A14, TTN, KLF4, IDO1, CXCL10, QDPR, TRIM8, IL7R, PHACTR2, C2, GGH,
MFHAS1, CLU, SDCBP, PLTP, HPN, TPPP3, SERPINF1, AMACR, CTSD, SWAP70, PLIN2, GJA1, GPX3, AGT, LTF, FKBP11, TRIM37, IRS2, AKAP8, KRT14, CDC42EP3, SLC3A1, MRPS30, KRT6B, REXO2,
GATA3, HTRA1, YBX3, CHN1, TMEM131L, DUSP1, VCAM1, PPP3CA, SLCO4C1, TAX1BP3, HOPX, HSPB8, ALDH8A1, RAPGEF2, PHYH, ABCC4, TBC1D4, LYN, IPO13, CXCL13, THY1, TST, PIP, NEBL, CCR7,
MINPP1, HBD, FKBP4, PLPP1, PLD3, CYB5R1, EMX2, ACKR1, CPA3, LXN, MAF, MPC2, RNF19B, TNFRSF10B, AGTR1, UXT, PDZK1, EIF1AY, FGFR3, RNASE1, ACTA1, ZBTB18, PPM1D, SLC25A4, ITGA7,
KRT18, H2AC25, RASGRP1, HCRTR1, RASGRP2, CKM, NPL, CD37, AQP1, HSPA4L, COL15A1, ACAT1, TM7SF2, NIBAN1, SATB2, KLHL2, MAN2A1, UCP2, S100A14, BSG, FGF9, IMPA2, GNA15, KRT7, KRT6A,
ENPP4, CCL13, TDG, RGCC, STXBP2, EPHA4, PDPK1, HP, ABHD6, GRB14, CSF2RB, ELOVL5, FCER1A, MS4A4A, TOB1, SELENBP1, RCAN2, PLXNC1, ROCK2, TNNI2, PODXL, SOSTDC1, NINJ2, CTSH, DPM3,
CD59, ALDH1L1, COBL, GLUD1, LDOC1, GRB7, PLPP2, SEMA6A, RBX1, CXCL12, CBFA2T3, TCIM, ARL4A, DDX3Y, GMFG, SLC16A6, CCL5, DPYSL2, MYL4, RIT1, NOTCH2NLA, TSPYL5

Gene list: NEDD9
neural precursor cell expressed, developmentally down-regulated 9. The protein encoded by this gene is a member of the CRK-associated substrates family. Members of this family are adhesion docking molecules that mediate protein-protein interactions for signal transduction pathways. This protein is a focal adhesion protein that acts as a scaffold to regulate signaling complexes important in cell attachment, migration and invasion as well as apoptosis and the cell cycle. This protein has also been reported to have a role in cancer metastasis. Alternative splicing results in multiple transcript variants. [provided by RefSeq, Aug 2012] (NCBI Entrez Gene Database, 4739)
Link: https://ncbi.nlm.nih.gov/gene/4739
